Organism: Homo sapiens
Source: Harmonizome dataset LINCS L1000 CMAP Signatures of Differentially Expressed Genes for Small Molecules
Set type: small molecule perturbation
Association: gene-small molecule associations by differential expression of gene following small molecule perturbation
Measurement: gene expression by L1000 assay

Increased expression (14):
HERPUD1, SOX4, 1060P11.3, DCN, DNAJB1, CD52, HSPA1A, MME, HLA-DQA1, TREM1, HSPA6, IER5, ATF3, INSIG1

Decreased expression (2):
- ALDH1A1 (aldehyde dehydrogenase 1 family member A1)
- ITGAE (integrin subunit alpha E)

Gene list: BRD-K17705806_JTC 801_VCAP_6.0_h_10.0_um
